Organism: Homo sapiens
Source: Harmonizome dataset LINCS L1000 CMAP Signatures of Differentially Expressed Genes for Small Molecules
Set type: small molecule perturbation
Association: gene-small molecule associations by differential expression of gene following small molecule perturbation
Measurement: gene expression by L1000 assay

Increased expression (59):
H2BC8, TPD52L1, KCNS3, SGK1, NNMT, CKAP4, MAMLD1, SCGB1D2, CXCL13, RGCC, JCHAIN, FKBP4, MN1, S100A8, CRISP3, TARP, PEG10, BMP4, FOLR1, TMEM158, TNFSF10, IGHM, RRM2, COPS7A, CD24,
XIST, CA2, SOCS1, EXT1, ORC1, CLIC4, 1060P11.3, MAP7, LTF, CD9, TRIB2, IFI16, OSBPL10, VCAM1, FUT1, SDC1, AZGP1, BACE2, PRDX2, DNAJB1, SLC6A8, IVNS1ABP, S100A7, CALM3, ENPP2,
PRUNE2, SOX11, EPAS1, HSPA6, NR2F2, CPE, OPN3, CD52, FSD1

Decreased expression (52):
- BEX1 (brain expressed X-linked 1)
- TF (transferrin)
- MMD (monocyte to macrophage differentiation associated)
- TGFBI (transforming growth factor beta induced)
- ZBTB38 (zinc finger and BTB domain containing 38)
- RRAGD (Ras related GTP binding D)
- GAS7 (growth arrest specific 7)
- F3 (coagulation factor III, tissue factor)
- HNRNPH1 (heterogeneous nuclear ribonucleoprotein H1)
- SORD (sorbitol dehydrogenase)
- LGALS1 (galectin 1)
- TCIM (transcriptional and immune response regulator)
- LRP4 (LDL receptor related protein 4)
- UCHL1 (ubiquitin C-terminal hydrolase L1)
- ACOX1 (acyl-CoA oxidase 1)
- COL1A2 (collagen type I alpha 2 chain)
- FABP5 (fatty acid binding protein 5)
- STEAP1 (STEAP family member 1)
- HOMER1 (homer scaffold protein 1)
- RPL38 (ribosomal protein L38)
- MYBPC1 (myosin binding protein C1)
- TCN1 (transcobalamin 1)
- SYNM (synemin)
- COL3A1 (collagen type III alpha 1 chain)
- HEY1 (hes related family bHLH transcription factor with YRPW motif 1)
- ACTA2 (actin alpha 2, smooth muscle)
- VIM (vimentin)
- SLC7A11 (solute carrier family 7 member 11)
- JPT1 (Jupiter microtubule associated homolog 1)
- RPS11 (ribosomal protein S11)
- CHAC1 (ChaC glutathione specific gamma-glutamylcyclotransferase 1)
- PF4 (platelet factor 4)
- EIF1AY (eukaryotic translation initiation factor 1A Y-linked)
- ATP1A2 (ATPase Na+/K+ transporting subunit alpha 2)
- CXCL8 (C-X-C motif chemokine ligand 8)
- KDM5D (lysine demethylase 5D)
- TMEM100 (transmembrane protein 100)
- CFH (complement factor H)
- GSTM3 (glutathione S-transferase mu 3)
- FCGBP (Fc gamma binding protein)
- GJA1 (gap junction protein alpha 1)
- ATP6V0E1 (ATPase H+ transporting V0 subunit e1)
- NPY (neuropeptide Y)
- ATP5PD (ATP synthase peripheral stalk subunit d)
- OXTR (oxytocin receptor)
- RPL27A (ribosomal protein L27a)
- AGR2 (anterior gradient 2, protein disulphide isomerase family member)
- EIF5A (eukaryotic translation initiation factor 5A)
- RPL37A (ribosomal protein L37a)
- S100A2 (S100 calcium binding protein A2)
- STOM (stomatin)
- ITGB4 (integrin subunit beta 4)

Gene list: BRD-K84924563_6-diazo-5-oxo-l-norleucine_HEPG2_6.0_h_40.0_um
